Organism: Homo sapiens
Source: Enrichr library LINCS L1000 Chem Pert
Set type: genes differentially expressed after treatment with a drug or compound
Resource: https://clue.io/

Up-regulated or higher (101):
ADCY2 ADRA1A AKAP13 ALDH4A1 ALDH6A1 ALG12 ANAPC13 ANAPC5 ANGPT2 APBB2 APEH ASB4 BCL6 BCR BIRC3 BMAL1 BMP8B C2CD2 CACNB2 CASP1 CD40 CD74 CDC42BPA CDKN2D CEBPZ
CLCNKB CLDN3 CLPTM1 CMAS CMPK1 CRYGB CUL9 CYP2A7P1 DDX31 DNMT1 DOCK9 DYRK3 EHD2 EID1 EXT1 FBXO24 FRZB GAP43 GEMIN4 GLUL GOLGB1 GPC4 HDC HDLBP HESX1
HFE HRH1 HSPH1 IDUA IGF1R IGF2BP2 IGF2R IGFALS IL16 ITGA2B ITGB1BP1 ITM2B KAT8 KDM6A KIF18B KIF22 KLK13 LOX MAPKBP1 MAPRE3 MELK MLEC MLNR MMP1 MPP3
NEMP1 NPFFR1 NPM1 NPTN NR3C1 NR4A2 NRG1 NUDT21 PATJ PDCD1LG2 PDCD2 PDE4DIP PHC1 PNP PRKCI PTMA PTPN21 PYY SEC63 SFRP1 SHTN1 TAOK2 TCF21 TMCO1 TMPRSS11D
TNNT1

Down-regulated or lower (63):
- ACOX1 (acyl-CoA oxidase 1)
- ADAMTS7 (ADAM metallopeptidase with thrombospondin type 1 motif 7)
- AP3S2 (adaptor related protein complex 3 subunit sigma 2)
- ATP6V1D (ATPase H+ transporting V1 subunit D)
- AVEN (apoptosis and caspase activation inhibitor)
- BABAM2 (BRISC and BRCA1 A complex member 2)
- BBS9 (Bardet-Biedl syndrome 9)
- BEND5 (BEN domain containing 5)
- BIN3-IT1 (BIN3 intronic transcript 1)
- BMP7 (bone morphogenetic protein 7)
- CA5BP1 (carbonic anhydrase 5B pseudogene 1)
- CACNB1 (calcium voltage-gated channel auxiliary subunit beta 1)
- CALCOCO1 (calcium binding and coiled-coil domain 1)
- CBX8 (chromobox 8)
- CCL18 (C-C motif chemokine ligand 18)
- CCND1 (cyclin D1)
- CCR9 (C-C motif chemokine receptor 9)
- CD8B (CD8 subunit beta)
- CDC14A (cell division cycle 14A)
- CDC14B (cell division cycle 14B)
- CDKN2A (cyclin dependent kinase inhibitor 2A)
- CELF2 (CUGBP Elav-like family member 2)
- CEP83 (centrosomal protein 83)
- CHCHD7 (coiled-coil-helix-coiled-coil-helix domain containing 7)
- COPZ2 (coat protein complex I subunit zeta 2)
- CSTF2 (cleavage stimulation factor subunit 2)
- DDB2 (damage specific DNA binding protein 2)
- DDX28 (DEAD-box helicase 28)
- DENND4C (DENN domain containing 4C)
- DHRS2 (dehydrogenase/reductase 2)
- DIAPH2-AS1 (DIAPH2 antisense RNA 1)
- DKK3 (dickkopf Wnt signaling pathway inhibitor 3)
- DNAJB6 (DnaJ heat shock protein family (Hsp40) member B6)
- DPP4 (dipeptidyl peptidase 4)
- DYNLL1 (dynein light chain LC8-type 1)
- EIF2B3 (eukaryotic translation initiation factor 2B subunit gamma)
- EPHX2 (epoxide hydrolase 2)
- EZH1 (enhancer of zeste 1 polycomb repressive complex 2 subunit)
- FIRRM (FIGNL1 interacting regulator of recombination and mitosis)
- FKBP14 (FKBP prolyl isomerase 14)
- FLT1 (fms related receptor tyrosine kinase 1)
- FOS (Fos proto-oncogene, AP-1 transcription factor subunit)
- GGTLC2 (gamma-glutamyltransferase light chain 2)
- GIT2 (GIT ArfGAP 2)
- GPLD1 (glycosylphosphatidylinositol specific phospholipase D1)
- GUK1 (guanylate kinase 1)
- HLA-DMA (major histocompatibility complex, class II, DM alpha)
- IMPDH1 (inosine monophosphate dehydrogenase 1)
- IPO13 (importin 13)
- KXD1 (KxDL motif containing 1)
- MAST2 (microtubule associated serine/threonine kinase 2)
- NOSIP (nitric oxide synthase interacting protein)
- PIK3C2B (phosphatidylinositol-4-phosphate 3-kinase catalytic subunit type 2 beta)
- PPIG (peptidylprolyl isomerase G)
- SMIM8 (small integral membrane protein 8)
- SOCS2 (suppressor of cytokine signaling 2)
- STAT5B (signal transducer and activator of transcription 5B)
- TATDN2 (TatD DNase domain containing 2)
- TNFRSF4 (TNF receptor superfamily member 4)
- TOR1A (torsin family 1 member A)
- ZNF83 (zinc finger protein 83)
- ZNF862 (zinc finger protein 862)
- ZNF91 (zinc finger protein 91)

Set: CPC006 SNGM 6H-mw-a1-12-10.0
